ASL
Homo sapiens, CM4AI KOLF21J CRISPRi Gene Perturbation Atlas, Harmonizome

Up-regulated genes (216):
AANAT, ACADL, ACKR2, ACKR5, ACSL3, ADAM2, ADAMTS9, ADCK5, ADRB2, AGBL1, AKNAD1, AKR1A1, AKR1D1, ALKAL1, ANGPTL6, ANXA2R, ARHGAP20, ARSF, ATG13, BSND, BTBD19, C16orf54, C18orf63, C19orf67, C19orf85,
C2orf80, C7orf57, C8orf74, CACNA2D4, CATIP, CCIN, CD300A, CD59, CDCP2, CDH13, CEP295NL, CFAP97D2, CHRM1, CIMAP1D, CLCF1, CLEC4D, CLIP4, CMPK2, CNR2, COXFA4L3, CSNK2A3, CSRP3, CSTL1, CYP1A2, DCST1,
DHX38, DLL4, DNASE2B, DNTT, DUXB, EEPD1, ENPP6, EPCIP, ERVFRD-1, ESPNL, F7, FAM153A, FAM3D, FBXO47, FCAR, FFAR4, FNDC9, FOLR1, GDF5, GNA15, GNGT2, H1-2, H2AL3, H2BC26, H2BC3,
H3C13, HBG2, HGF, HLA-DRB5, HLF, HPR, HRG, IER5L, IFNE, IGIP, IGSF3, IL31RA, ISL1, ITGB3, ITIH4, IWS1, KCNK3, KDM2A, KIF26A, KISS1R, KLK6, KPTN, KRT72, KRTAP5-5, LCN12,
LGI3, LOC107986837, LOC122526780, LOC124906892, LOXL4, LRCOL1, LY6S, MACIR, MANSC4, MAP1LC3C, MATN4, MED29, MEOX2, MGAM, MIP, MR1, MRPS23, MTMR2, MYADML2, NARF, NDFIP1, NECTIN4, NEUROG3, NKAPL, NMBR,
NOBOX, NPAP1, NPR3, NRAP, NRCAM, NRDC, NUDT18, NXPE2, OMA1, OR10A4, OR10AG1, OR2AG1, OR9Q1, OSTN, P2RY6, PCDHA7, PCDHGB4, PIGT, PIWIL3, PLA2G2E, PLEKHA5, POMT1, PPP1R27, PPP1R3A, PRAP1,
PREP, PSMA8, PTH2, PTP4A1, PTPN22, PXT1, RABGGTA, REX1BD, RHBDF1, RNF113B, RNF224, RPAP3, RS1, RSPH10B2, RTL8B, RTL9, RTP3, S100A1, S1PR3, SCG3, SDR39U1, SDSL, SEMA3G, SEMG1, SEPTIN12,
SHOX2, SLC11A1, SLC25A53, SLC2A5, SLC34A1, SLC35C1, SLC39A4, SLC8A3, SLITRK5, TBC1D28, TCF21, TEX2, THBD, TIMM21, TLE6, TMEM184A, TMEM263, TNFSF15, TRAPPC6A, TRIM72, TRIM75, TRPM2, TTC34, TYMS, TYR,
UBE2M, UBXN10, UGT2B4, UMOD, URM1, VDAC2, VN1R1, WARS2, WNT10B, YIPF7, YOD1, ZAR1, ZNF20, ZNF432, ZNF441, ZNF846
